Set: BRD-K38615104_-666_MCF7_24.0_h_10.0_um
Species: Homo sapiens
Database: Harmonizome dataset LINCS L1000 CMAP Signatures of Differentially Expressed Genes for Small Molecules
Set type: small molecule perturbation
Association: gene-small molecule associations by differential expression of gene following small molecule perturbation
Measurement: gene expression by L1000 assay

Increased expression (75):
BSG, TMEM158, GBP1, THBS4, MEIS2, ROBO1, ANXA1, CPE, TFPI2, DEFA4, INA, ADGRL2, MME, G0S2, DPYSL3, ARG2, DKK3, XIST, MFAP5, ADH1B, PTN, SEMA3C, PCSK1, FHL1, PEG3,
ITGA4, CFD, CADM1, PAX6, PRTN3, HCAR3, GPNMB, PEG10, FN1, ITM2B, GNAS, CAV1, DPYD, EPAS1, THBS2, INSM1, ASPN, GNAI1, BMP2, EIF5A, KCNS3, RGCC, CAV2, COLEC12, PTHLH,
TIMP3, C1QA, IGF2BP3, ST18, NIBAN1, DCN, FABP4, EPB41L3, SNX7, MAOA, CCN1, A2M, CLEC2B, TPSAB1, FBXL7, ANGPTL2, 1060P11.3, IGFBP5, HLA-DQA1, IGFBP7, NID1, STC1, CALD1, NELL2, NCAM1

Decreased expression (79):
ABCF3 ABLIM1 AKR1C3 ANXA5 APPBP2 ARMCX6 ATP1B1 B3GNT1 BCAS3 CALML4 CDC42 CDKN1B CENPA CGRRF1 CLTC CYP1B1 DDX3Y DNAJB1 EIF1AY ESR1 GABPB1 GATA3 GCH1 GDF15 GPRC5A
HEXIM1 HOXB7 HOXC6 HSPA1A IGF1R KDM5D KIF20A KRT10 KYNU LTF LXN LYSET MANSC1 MAP2K3 MARCKSL1 ME1 MRPS30 NFIB NFKBIA PFKP PHYH PIK3C2B PIR PLAAT3 PLK1
PNP POLE2 POP4 PPM1D PROM1 PRORP PSMD4 RAE1 RFK RNASE4 RPL36AL RPP25 RPS4Y1 SERPINB5 SFN SLC30A1 SOX4 TACSTD2 TBP TEX10 TFF1 TFRC TM4SF1 TNIP1 TOB1
TRAPPC3 TSPYL5 TUBD1 XBP1
